Set: zbtb7b 19734230 cd8 p14 memory lof mouse gpl1261 gds3566
Species: Mus musculus
Database: Enrichr library TF-LOF Expression from GEO
Study: GDS3566
Set type: genes differentially expressed after knockdown, knockout, mutation or overexpression of the named gene
Resource: http://www.ncbi.nlm.nih.gov/geo/

Up-regulated or higher (244):
1439200_X_AT 1458302_AT 1700031L13Rik 1810064F22Rik 2810002D19Rik 2900011F02Rik 4930423K06Rik 4930425K24Rik 4930445N18Rik 4930581F22Rik 4933430A20Rik 5330421C15Rik 6330419E04Rik 8030476L19Rik 8430429K09Rik 9130231A04Rik 9330161A08RIK A930018P22Rik Abca8a Abcb11 Abcg4 Acad9 Acp3 Adam12 Adgrg2
Adgrv1 AI504618 AI648923 AI746579 AK020571 Alyreffm1 Ankra2 Anks1b Arrdc3 Asph Atcay Atox1 Atp7b AV376107 AW546666 AW553188 AW553625 AY053456 B020011L13Rik BB091802 BB198339 BB225818 BB310489 BB341785 BB386302
BB667182 Bcl2 Bcl2a1d Bco2 BE334274 BE630807 BE952563 BE956823 BE979518 BF658725 BG066727 BG068976 BG230349 Birc5 BM120453 BM203324 Bora C030007D22Rik C76554 C79256 Cadm4 Cald1 Carnmt1 Ccdc175 Ccl12
Cd160 Cd80 Cdk5rap1 Ceacam14 Cer1 Chchd7 Chrna4 Cobll1 Col3a1 Cpz Ctxn3 Cxcl9 Cyp1b1 Defb5 Dennd2d Dlg5 Dlx4 Dmrt3 Dnai2 Dpysl3 Dstyk Dtwd1 Efna1 Elmo1 Entpd4
Erdr1x Exoc4 Eya1 Fahd2a Flrt2 Fmn1 Fmo2 Foxo1 Fut4 Gadd45gip1 Galc Gcnt3 Gdap1 Gins2 Gjb1 Gm11346 Gm12108 Gm15417 Gm5124 Gpr137b Grn Gsdma2 Gsdmcl1 H2ap Hadha
Hcfc1r1 Hipk1 Hmbs Hoxaas2 Hoxb5os Hspb6 Hspb9 Ihh Il12rb2 Incenp Jsrp1 Kcnq1ot1 Kcnv1 Kdm4d Lad1 Lcn4 Lgr6 Lin9 Lpar4 Lpar6 Lrp2 Luc7l3 Marcks Mcm7 Mcpt-ps1
Meikin Mpzl1 Pip Mterf2 Mypop Ncf4 Nectin3 Nfib Nin Nipal1 Notch3 Nova2 Nr2f2 Nudt5 Lnpk Oip5 Orm2 Pcsk2 Pdk1 Pdzk1ip1 Plaat3 Pml Pou3f4 Prrt3 Prss2
Pth1r Ptp4a3 Ptprj Raver1 Rel Rimklb Rnf130 Scel Scfd2 Sectm1a Serpinb1b Serpinb9 Sfxn4 Sh3glb1 Shc2 Slc20a2 Slc25a48 Slc35f2 Slc35g1 Slc39a12 Slc44a2 Slc6a19 Slc9b1 Slfn4 Smpd4
Snrpb2 Snx10 Spire1 Sppl2a Srrm2 Star Sult2a8 Sun3 Syp Tbc1d9b Tcf4 Tex24 Tfrc Tia1 Tinf2 Tmem131l Tmem181b-ps Tmem184c Tmem212 Tmem219 Tmem229b Tmprss4 Tnrc18 Ttc9b Ttll10
Ttll4 Ttll5 Tug1 Tyrp1 Ugt3a1 Wars2 Wdr95 Wnt8b Xk Xkr6 Rad51 Ywhag Zdhhc3 Zfas1 Zfp119b Zfp706 Zfp90 Zfp955b Zfpl1

Down-regulated or lower (188):
1700066M21Rik 2010003K10Rik 2410124H12Rik 2610011I18Rik 4833420G17Rik 4930503B20Rik 4933428L12Rik 4933434C23Rik 5430402O13Rik 5830417I10Rik 5830432F11Rik 5830433M15Rik 6330576A10Rik 9430051O21Rik A430091L06Rik Abca7 Ace2 Actr1a Afap1l1 Ager AI415636 AI447357 AI891479 Appl2 Arhgap18
Arhgef11 Arhgef5 Arl6ip1 Asl Atp7a Atp8a1 Atp9b AU015536 AV075508 AV352768 AW120636 AW553412 AW555412 BB121627 BB160042 BB534083 BB538708 BB667306 BF471100 BG069557 BG075351 BM123577 BM219614 Brdt Bst1
C8a Camk4 Caprin2 Ccdc166 Ccdc177 Ccnh Cct4 Cd70 Cdc14b Cdc50a Cemip Cfap141 Cish Clec4n Col19a1 Col22a1 Coq10a Cpne8 Crem Cspp1 Gip D16Ertd472e Daxx Dcaf12 Ddx39b
Dnmt3a Ednra Eml4 Ercc5 Esco2 Exd2 F630007L15Rik Fam236f Flg Fzd7 Gm12371 Gm14057 Gm16499 Gm17690 Gm9898 Gmcl1 Gpaa1 Gpt2 Gsn H2-T11-ps Higd1b Hmgb1 Hspa1a Hspa1b Id4
Ide Igkv6-14 Imp4 Itga6 Jmjd1c Kantr Kdm1b Krtap1-5 Kynu L17305 Tgs1 Lrp8 Lrrc59 Lsm14a Ltbp2 Bap1 Mapda Mat2a Mbd3l2 Mfsd2b Mrps23 Mtmr7 Nab1 Ndrg3 Nedd4l
Neto2 Nfat5 Nmbr Nrp1 Nup62 Or8b12i Pak2 Parp14 Pcnx1 Pdzrn3 Perp Pex11b Pex13 Pgap4 Pigc Pikfyve Plppr1 Pnp2 Prf1 Ptprd Rab30 Rbm48 Rexo5 Rnf103 Rnf125
Rnf19a Rnf6 Rock1 Sla Serhl Setx Sgca Gda Lat2 Slk Soat1 Sox11 Ss18l1 St6gal1 Synj1 Taf8 Tek Tet1 Tfpi Tll1 Tlr12 Tmem151a Tnfrsf13c Tnr Tomm70a
Trim8 Trip11 Trp63 Tspan2 Tulp3 Ube2k Ubr4 Wdr91 Yars1 Ythdf2 Zfp386 Zfp467 Zic3
